SARS-CoV_0Hour_23935999_GSE47962
Homo sapiens, Harmonizome dataset GEO Signatures of Differentially Expressed Genes for Viral Infections

Study: GSE47962
Link: http://www.ncbi.nlm.nih.gov/geo/query/acc.cgi?acc=GSE47962
Set type: virus perturbation
Association: gene-virus associations by differential expression of gene following viral infection
Measurement: gene expression by microarray

Increased expression (300):
PTRH1 METTL21A PSMA3-AS1 GNAZ TAS2R10 SEPTIN12 TAF6 MICOS10 CARD6 MIOX SPHAR SEM1 SRSF10 LUC7L HERC2P2 PGLS STAG3L1 PFKFB2 FLVCR1 PAPPA LBX1 PKP2 EIF5 CAPZB MXD3
HYI PDZD7 MOB1A SLC35E4 GGT6 ZC3H13 SPATA1 TSSK4 IKZF4 CCDC57 HTR1B ITIH4 MTMR9LP SYNGR3 ZNF625 WASHC3 GOLPH3 SLC38A3 UBOX5 SNX18 TUT4 CGRRF1 PDCD6 DMPK LOC155060
NDUFB4 DLEU1 ATXN2L MAP4K2 YJU2B LOC399491 GIP CREB3L4 IGFN1 MID2 SLC7A6OS WFIKKN1 CACNB3 PRTN3 PDXDC2P-NPIPB14P DDX11L2 SND1-IT1 CELF1 PABPC1L PCDHGA8 GOLGA8T EPOP HNRNPM CDC14C TPBG
UIMC1 SSH2 LOC100507022 SNPH USP35 DIS3L2 MC3R COL9A3 PLEKHG4B PRR4 LOC401320 ZBTB3 DLG3 SLC30A5 VHL C4BPA PUSL1 UVSSA HSPE1 ZKSCAN1 PRAF2 FCSK DUOX1 NPTXR PCSK5
LINGO1 GRID2 LOC729164 SRPRA LOC100131564 DIPK2B SPRN IGFALS BTN2A1 MYH7 LHFPL3 ARFGEF3 CCDC97 MTRES1 ADHFE1 MUC4 EVI5 DPP6 TFAP2E CDC42 SRGAP2C IL20RA KLRA1P KIF13B SMA4
ZNF333 CHD7 CSNK1G2 CDADC1 BAHD1 DAZAP2 PLEKHG2 IKBKG FASTKD5 RNASE2CP NIBAN2 SEC11C CD8A TMEM198B POP7 ALPK1 ITGAE VPS18 ANKRD65 RHPN1 SLC26A1 SNAP47 GOLGA8IP BBIP1 OK/SW-CL.58
PDE4A VPS37C PER2 SETD6 CIBAR1P2 C11ORF48 JRKL NFE2L1 SZT2 ERCC2 LOC100289090 MEIS2 CYFIP1 ARMC5 APC2 WNT6 DUX4 ALDOA PCDHB13 GNRH1 ZNF154 ITGAL SLC22A14 PHOX2A PSTK
SAP30L MMP25 C6orf136 LOC202181 PEAR1 QTMAN ZBTB45 TRIM8 SNED1 POLI ZNF273 DCAKD CHTOP NOC2L DUX4L4 SOBP TNFRSF14 CCDC127 HSD17B11 PRRC2B DDX11 PLEKHA3 ZNF789 AOC3 RELB
CNOT6 MVP VEZF1 CKLF RFX1 PLA2G4C EPN3 RUFY2 DEXI ABR PPP4R3A KLKB1 AXL YWHAB LINC00623 LMBR1L TLCD5 NOL7 DROSHA ITGA9 POM121L4P BORCS8 EFNB3 ARL8A HTR3A
GOLGA2 EXOC3 RDH14 CYP3A43 EFTUD2 RBM39 MIR124-1HG TSEN34 DYRK1B COX14 NR4A2 SPAG9 CLEC16A HPN CDPF1 CACNA1B TAF7 ZNF142 GGTLC2 H3-4 ANAPC16 INPPL1 LIN37 RWDD3 TNRC6B
KCNIP2 SLC35A1 ATG16L1 AGAP1 SRSF11 TAC1 OR7E5P LRRC59 GEMIN6 CECR2 GALC LCN12 AQP10 THAP1 SNAPC5 TACC2 ZNF433 GOLGA6L9 UFM1 NPFF LOC644189 ORAI1 SLC22A23 ZBED5 KCTD1
BHLHA15 HSPA2 ACVR2B LOC646241 YLPM1 LOC100128288 NCOA6 CHD8 USP9X LOC284570 INTS15 HSF1 SNHG12 DLG5 MYH14 TMOD2 ZNF596 ANKRD23 SLC7A5 WIPI2 ETV3 HBE1 TMEM125 ZNF526 SPEG

Decreased expression (300):
ZFAND2A, ASB13, GTF2H3, DDX1, BOD1, FBXO25, CNOT7, GNAI3, PIGF, NCK1, UGGT1, EIF2S2, LRIG2, POLR2J3, VPS36, RABGEF1, HSD17B10, SLC33A2, EIF4A2, ARFGEF2, RLIG1, FANCM, ECD, FH, FBXO3,
C8orf58, POLE3, CWC25, GOSR2, OPA1, PDCD10, ETV7, AIFM3, ESD, BBLN, RB1, HSPA4, IDH3G, UTP18, DOLK, LINC00667, EOLA2, TRMU, MTCH2, NUP133, RPSA, DCAF7, ZUP1, ELP3, ZNF227,
RRN3, CREG1, BCKDK, SIRPB1, MRPL3, ARMC10, ZNF324, PTDSS1, SGPP2, TFDP2, ESCO1, SLC25A26, LDHB, BMAL2, GCH1, SLC35B4, LOC390705, SLC25A6, VPS26C, MRPL10, CTAGE9, ZNF383, PAAF1, EPM2AIP1, LANCL1,
RNF149, DRAP1, CLYBL, RC3H2, CYC1, LINS1, NDFIP1, USP45, TMEM248, POGLUT1, CPNE8, KRT24, MAPK7, MTRF1L, TADA2A, DPM1, PELO, RNF217, TBC1D12, ACOT2, STARD5, RPLP0, PMM2, CSNK2B, DECR1,
DDX51, LSM10, SLC25A30, CRNKL1, PRDX4, USP53, ATG14, RPP14, SERTAD3, HMOX2, LOC100133091, HTATIP2, NKIRAS2, RAB8A, HSPA14, APTX, WDR5, SACK1F, POLR2J4, VMA21, IP6K2, FAM43A, KICS2, LOC100129138, PITPNB,
TSNAX, MAPRE1, SEC23IP, HSPA13, YES1, METAP2, SEPHS1, ARAP2, ASF1A, POMP, UMPS, ATP11C, DAB2IP, SLC52A2, AVL9, LIFR, PHYHD1, TARS3, FPGS, CDC42SE2, CREB1, PALB2, CPSF2, MFSD6L, PHLDA1,
AVEN, GATD3, TAF5, TLCD3A, DCTN6, FAR1, TP53RK, UBE2J1, TTC27, MED13, ELP2, ALG10B, GPHRB, TFPI, INTS6, USP37, EXOSC5, FASTKD2, IMPACT, RCE1, FHIP2B, THAP3, KLHL9, ENO1, TFDP1,
SHMT2, USP46-DT, SIN3B, ERGIC1, EXOSC1, RPF2, NOL11, TRIM34, CSE1L, TEAD4, MIDN, CCNL1, INTS12, AP2S1, RAB6C, ZBTB2, MRPS11, LRRC8B, JUP, ERCC5, RPP30, PYCR1, PRPF4, GSTT1, PPP2R2A,
ATF6, MIR23AHG, MEF2A, ANKRD27, BRWD1, STRADB, TGFB1, MCM4, PDE12, N4BP2L1, INSIG2, MIOS, MRPL36, MREG, GPR87, AKR1B1, FOSL2, ITFG1, JMJD4, PTGFRN, PICALM, NTAQ1, PRKAG2, RRP7A, ALKBH2,
EEA1, CLDND1, TLR3, AP5B1, MBD3, GALK1, ZNF543, GFM1, SLC1A5, PSMC6, MRTO4, SENP5, FOXN2, RHOG, COMMD2, RCHY1, TRAPPC6A, DNAJB5, RLIM, CUZD1, ZBTB26, DHRS1, HVCN1, EXOSC9, FAM220A,
GART, THAP11, CNOT12, TEX30, SLC35A4, RIN1, TRIM25, EDNRA, TIMM17A, ELOA, MALT1, TMEM39A, ANK1, BCL2L2, CRK, TRIP10, TMEM80, SERPINB8, TMTC3, TOE1, DR1, MFF, SNAPIN, ALOX12P2, ST7,
RPS3, RPL7A, ARPC4, CHMP1B, POLR2K, ARID4B, TGIF1, LOC154761, MRPL15, NAA11, CDKAL1, GPR143, MPND, KHNYN, XPO1, LCOR, GSPT1, SRA1, CCNH, TMPRSS4, MRPS22, TFB2M, RPS10, ADK, TMCC3
